HYAL2
Homo sapiens, CM4AI KOLF21J CRISPRi Gene Perturbation Atlas, Harmonizome

Up-regulated genes (229):
S100A5, EMP1, HLA-G, TPTE, GLIS1, NANOGNB, GALR3, FAT3, TYR, ADGRF1, TMEM72, DDX42, SPINT4, EFCAB3, WFDC10A, TBPL2, CELA3B, SMCO3, MEFV, C2CD4B, OCSTAMP, CFAP45, C17orf113, ZIC4, P2RX6,
LPA, AP1B1, RD3, DCXR, DSG3, FRS3, SAMD12, ADH1A, ASTL, CES4A, UPP2, LILRA6, CHRD, FAM229A, TSPAN1, GGN, ALG10B, BTNL2, TUBA3D, SHROOM4, CA4, AGRN, POFUT4, SLC10A1, PTX3,
ZNF500, ABCA10, ZNF556, KLHDC1, GYPC, FAM90A12, ZSCAN9, CRTAM, LPAR5, RSPO3, DNAH8, MS4A15, RNF222, SLC2A5, PDE6C, NPBWR1, SELENOO, SMU1, KLK12, PRDM16, PLA2G5, DUSP29, ZNF705D, CIITA, C8orf89,
ZNF366, FAM234A, CCDC86, NME1, OR52N4, PTPN20, NANOS2, ESAM, YKT6, SLC17A3, MSX2, BTBD19, NAT1, CHRDL2, RBBP9, C22orf31, BORCS7, GPR52, HES7, CHRNG, TTLL8, NRAP, RS1, SCN2A, CETP,
CIMAP2, ACADSB, SPATA7, PSMA8, PIGZ, NCLN, SNUPN, LHX9, NHSL1, PRIM1, SMIM17, NIM1K, ZNF813, NADSYN1, PLPP4, SPANXN4, NUBPL, ROPN1B, MRPL22, SLCO1B3, TEX29, PDRG1, N4BP3, ZNF136, FRK,
TSHZ1, SLC22A10, WT1, PLXNA2, SAMD5, PPP1R15B, GLO1, NDUFC1, CD53, GFAP, ENPP6, GALNT9, ARSL, GCOM1, ANKRD2, ANTXRL, SLC17A5, SLC22A16, CXCR2, BTBD16, RNF113B, THOC1, KLRK1, NKX6-1, TEX13C,
FETUB, DEPP1, SKOR1, SCNN1D, OR14A2, MAST3, RBCK1, DRP2, POU2F3, ERVW-1, CABP4, CCDC27, CHI3L2, APH1B, SERPINA11, NOBOX, TSKS, SPINK9, MEP1A, GOLM2, FBXO39, BTN1A1, TBATA, ARHGAP12, MBOAT4,
LONRF1, C9orf152, ELK1, PCDHGC4, KLHL22, LRRC31, ZNF709, FSCN2, SEMA3A, RTL5, CARD18, IL37, EBLN1, ENKUR, OR1C1, SERINC5, ITGB1BP2, SCIN, SPDEF, S100G, SAMM50, IL16, CEP43, PVRIG, DEFB1,
ZNF414, PGBDF, PGAM2, FITM1, RGCC, TTC39A, SOX14, SRMS, KLHL41, CLXN, SIM1, SMTNL1, PEAK3, LTK, GLYATL3, SCO1, PLPP5, UNC93A, HGFAC, STEEP1, NR0B2, TAF15, THSD1, C14orf39, AMPD1,
RPUSD4, CTXN2, OR7C1, SULT4A1
